CPC006 HCT116 6H-parthenolide-10.0
Homo sapiens, Enrichr library LINCS L1000 Chem Pert

Set type: genes differentially expressed after treatment with a drug or compound
Resource: https://clue.io/

Up-regulated or higher (151):
AKAP8L, FMO2, SZRD1, FBXO21, TMT1A, AMZ2, ASB4, AHNAK, ADRA1A, EP300, HNF4G, GRTP1, EDEM3, MPIG6B, RPL18, PHGDH, ELAC2, CDV3, KIF5C, HAX1, RREB1, LAMB4, CHIT1, CTBP1, HCG4B,
APOE, PTGES, ANKRD12, ZNF586, OXSR1, FUS, SLC35A1, STIMATE, SQOR, CASP10, HEMK1, BAP1, DNAI2, CT62, KCNK1, HSPG2, BCKDK, PTK2B, HLTF, JAK3, AP1M2, CCHCR1, FTSJ1, GPC1, CACNA1B,
ARHGAP22, GAS2, P4HTM, AMT, CD44, IFI44L, LAP3, NTRK2, OTULINL, TMEM258, ANKRA2, HFE, EVL, C11ORF48, COLGALT2, DUT, DOCK6, CDC40, SYNGR3, ALDOB, OPRM1, ERLIN1, AK2, CD55, BCL10,
AKR1B1, NAXD, HNRNPAB, CAPZA2, HEBP1, ASRGL1, MPC2, CAP2, HBB, DNASE1L1, HLF, WASHC3, CREB3L1, POLD4, CD84, LYRM1, APEH, UTP25, EPAS1, LOXL1, EGOT, DSG2, CNOT8, CDC45, SOX11,
MAIP1, GINS2, CLN3, POLE2, CYLD, CEP97, CD81, HAVCR1, CDHR1, CASP1, BNC2, KLHL21, HSPH1, BDH2, SMC1A, SLC26A1, MAT2A, HOXA11, DMAC2L, BDKRB1, HADHA, BBS4, CDH15, MRM2, ATP8A1,
BAX, ASXL2, CLN5, RBMX, ATG9A, DTNA, GAR1, REX1BD, CGREF1, ATOX1, BSPRY, DICER1, HSP90B1, NUSAP1, MBNL1, DAP, ARHGAP19, CD86, PLAAT1, TLCD3A, HERC6, RFC2, AQP1, CYP2U1, PAPPA2,
HHLA1

Down-regulated or lower (94):
- AASDHPPT (aminoadipate-semialdehyde dehydrogenase-phosphopantetheinyl transferase)
- ACOX1 (acyl-CoA oxidase 1)
- AGPAT1 (1-acylglycerol-3-phosphate O-acyltransferase 1)
- AHR (aryl hydrocarbon receptor)
- AKAP13 (A-kinase anchoring protein 13)
- AMDHD2 (amidohydrolase domain containing 2)
- ANAPC5 (anaphase promoting complex subunit 5)
- ANGEL2 (angel homolog 2)
- ANK2 (ankyrin 2)
- APAF1 (apoptotic peptidase activating factor 1)
- APOC4 (apolipoprotein C4)
- ARL6IP4 (ARF like GTPase 6 interacting protein 4)
- ARMH3 (armadillo like helical domain containing 3)
- ART3 (ADP-ribosyltransferase 3 (inactive))
- ASGR2 (asialoglycoprotein receptor 2)
- ASPN (asporin)
- ASS1 (argininosuccinate synthase 1)
- AURKA (aurora kinase A)
- BAHCC1 (BAH domain and coiled-coil containing 1)
- BCL7A (BAF chromatin remodeling complex subunit BCL7A)
- BPHL (biphenyl hydrolase like)
- CALML5 (calmodulin like 5)
- CBFA2T2 (CBFA2/RUNX1 partner transcriptional co-repressor 2)
- CCDC30 (coiled-coil domain containing 30)
- CD27 (CD27 molecule)
- CELF2 (CUGBP Elav-like family member 2)
- COPS7B (COP9 signalosome subunit 7B)
- COPS8 (COP9 signalosome subunit 8)
- COPZ1 (coat protein complex I subunit zeta 1)
- COX7B (cytochrome c oxidase subunit 7B)
- CREBBP (CREB binding lysine acetyltransferase)
- CREBZF (CREB/ATF bZIP transcription factor)
- CYLD (CYLD lysine 63 deubiquitinase)
- CYP2A7P1 (cytochrome P450 family 2 subfamily A member 7 pseudogene 1)
- CYP3A43 (cytochrome P450 family 3 subfamily A member 43)
- DCAF8 (DDB1 and CUL4 associated factor 8)
- DDX19A (DEAD-box helicase 19A)
- DLGAP1 (DLG associated protein 1)
- EHBP1 (EH domain binding protein 1)
- ELAVL1 (ELAV like RNA binding protein 1)
- ERG28 (ergosterol biosynthesis 28 homolog)
- FERMT2 (FERM domain containing kindlin 2)
- FGFR3 (fibroblast growth factor receptor 3)
- FSCN3 (fascin actin-bundling protein 3)
- GABRR2 (gamma-aminobutyric acid type A receptor subunit rho2)
- GNA14 (G protein subunit alpha 14)
- GRIN1 (glutamate ionotropic receptor NMDA type subunit 1)
- GTF2E2 (general transcription factor IIE subunit 2)
- H2BC8 (H2B clustered histone 8)
- HESX1 (HESX homeobox 1)
- HPCAL4 (hippocalcin like 4)
- HTR3A (5-hydroxytryptamine receptor 3A)
- HTR5A (5-hydroxytryptamine receptor 5A)
- ID4 (inhibitor of DNA binding 4)
- JADE2 (jade family PHD finger 2)
- KAT2B (lysine acetyltransferase 2B)
- KLRC3 (killer cell lectin like receptor C3)
- KXD1 (KxDL motif containing 1)
- LGI1 (leucine rich glioma inactivated 1)
- LHCGR (luteinizing hormone/choriogonadotropin receptor)
- MAPKAPK2 (MAPK activated protein kinase 2)
- MARCKS (myristoylated alanine rich protein kinase C substrate)
- MLEC (malectin)
- NR4A2 (nuclear receptor subfamily 4 group A member 2)
- NRAS (NRAS proto-oncogene, GTPase)
- NRG1 (neuregulin 1)
- NUDT2 (nudix hydrolase 2)
- NUS1P3 (NUS1 pseudogene 3)
- OXA1L (OXA1L mitochondrial inner membrane insertase)
- PRDM4 (PR/SET domain 4)
- PTMA (prothymosin alpha)
- PTPRF (protein tyrosine phosphatase receptor type F)
- RAC2 (Rac family small GTPase 2)
- RBM6 (RNA binding motif protein 6)
- RECK (reversion inducing cysteine rich protein with kazal motifs)
- RETREG1 (reticulophagy regulator 1)
- RUVBL1 (RuvB like AAA ATPase 1)
- SATB1 (SATB homeobox 1)
- SKIC2 (SKI2 subunit of superkiller complex)
- SLF2 (SMC5/6 complex localization factor 2)
- SMNDC1 (survival motor neuron domain containing 1)
- SOX4 (SRY-box transcription factor 4)
- TACC2 (transforming acidic coiled-coil containing protein 2)
- TM4SF1 (transmembrane 4 L six family member 1)
- TMEM132A (transmembrane protein 132A)
- TNFRSF21 (TNF receptor superfamily member 21)
- TP53BP1 (tumor protein p53 binding protein 1)
- YKT6 (YKT6 vesicular SNARE protein)
- ZNF10 (zinc finger protein 10)
- ZNF83 (zinc finger protein 83)
- ZSCAN12 (zinc finger and SCAN domain containing 12)
- ZSCAN16 (zinc finger and SCAN domain containing 16)
- ZYX (zyxin)
- ZZEF1 (zinc finger ZZ-type and EF-hand domain containing 1)
